Organism: Homo sapiens
Source: CM4AI KOLF21J CRISPRi Gene Perturbation Atlas, Harmonizome

Up-regulated genes (225):
ADAM12, ADTRP, AHI1, AHNAK2, AICDA, AJM1, AKR7A3, ALDH8A1, ALX4, AMIGO3, ANKRD63, ARRDC1, B4GALNT2, BAIAP3, BIN2, BLOC1S4, BRAF, C1QL4, C8orf90, CABP4, CACNA1S, CAPN9, CARD16, CD177, CD226,
CD27, CD3E, CDH15, CDKN2A, CEP19, CES4A, CFAP107, CFAP97D1, CFH, CHRDL2, CHRND, CIB3, CIMIP4, CLDN22, CNR2, CNTF, COL20A1, CPN2, CRTAM, CRYBB3, CX3CR1, CXCR3, CYP2W1, CYP3A4, DEFB107B,
DEFB134, DRC1, DUOXA1, EDN3, EFHC1, ERAS, ERICH1, EXOC1L, EXOSC3, F5, FAM240A, FAM25A, FCER1G, FCN3, FGF17, FOXP3, GABRR3, GATA1, GATA2, GATAD1, GCGR, GCSAM, GGT5, GNG13, GP1BB,
GPI, GPR22, GRAPL, GRIN1, GRM6, GSTT2B, GTSF1, GYPE, H3-7, H4C14, HBE1, HIP1, HSPD1, IDI2, IL33, IL5, IL7, IRAK4, ISM2, ITIH6, ITPKA, IZUMO1, JAK1, KCNK4, KLRF2,
LAMP5, LANCL3, LEMD2, LINS1, LRCOL1, LRIG2, LRP6, LRRC66, LRRC71, LRRD1, LTA, LURAP1L, MAGEB3, MEOX1, METTL21C, MNX1, MOB3A, MOBP, MSX2, MTMR6, MTPN, MYORG, NKX6-2, NMUR2, NOC2L,
NPIPA8, NPRL3, NTRK2, NXPH4, OASL, OR1E2, OR51B5, PAPOLB, PAX5, PCDHA6, PCDHB6, PCDHGB1, PHF10, PKD1L1, PKNOX1, PLEKHA4, PLGLB2, PLOD1, PNPLA1, PRSS1, PSMD1, PSORS1C1, PTGER1, PTPN23, PTPRC,
PXT1, RABGAP1, RBBP8NL, RBM20, RGPD4, RIMBP2, RNF113B, RNF17, RNF222, RPL34, RPP21, SCNN1B, SDSL, SECISBP2, SERPINB3, SERPINB5, SFTPB, SFXN4, SHISA8, SIGLEC15, SIM1, SLAMF6, SLC25A31, SLC5A10, SNTN,
SOHLH2, SP100, SPAG6, SPATA31A6, SPMIP1, SPMIP11, SPMIP9, SSTR1, ST6GALNAC1, STOML3, STYXL2, TAS1R1, TAS1R2, TCP11X2, TERB2, TERF2IP, TGM1, TH, THPO, TIGD4, TLR6, TMC2, TMEM119, TMPRSS11D, TP53BP2,
TRPM8, TTC36, TTLL3, UCN, UGT2B4, UNC93A, UQCRQ, UROC1, VWC2L, WASHC4, WDR38, WDR93, WDR97, WIPF1, WNT4, XBP1, XK, XPNPEP2, ZBTB16, ZNF138, ZNF326, ZNF366, ZNF99, ZP1, ZSCAN5B

Silenced gene: TIGD5
